Rad21 Crypts Min Adenomas GSE59283 2
Mus musculus, Enrichr library RNAseq Automatic GEO Signatures Mouse

Study: GSE59283
Set type: genes differentially expressed between conditions of a GEO RNA-seq study

Up-regulated or higher (250):
Slpi, Ly6e, Ly6g, Tspan12, Ighv1-78, Insyn1, Ddit4, Igkv4-59, Ppfibp1, Sparc, Ccl11, Col12a1, Nos3, Csrp1, Thbs1, Cers3, Sh3pxd2b, Col1a1, Fmnl2, Dock4, Smim3, Tpm4, Hgf, Hba-a2, Ighj4,
Lox, Pmepa1, Col3a1, Bmper, Lpcat4, Armcx3, Tmem45a, Serpine2, Slc26a9, Fbn1, Ca9, Aldh1a3, Ripply1, Ppp1r3b, Esm1, Prom1, Ggta1, Ier5l, Krt18, Acta2, Myadm, Adgrl4, Osmr, Serpinh1, Nfe2l3,
Col5a2, Zfp618, Pcdh12, Lrfn4, Kdr, Fbxo32, Ptk7, Sfrp1, Pdpn, Padi4, Ctse, Hmgcll1, Dusp4, Kirrel1, Fmnl3, Mab21l2, Npnt, Col5a3, Phldb2, Tcaf1, Adgrl2, Cavin1, Pde10a, Foxc1, Rtn4,
Palmd, Twsg1, Rap1gap, Lum, Cald1, Fxyd3, Igfbp5, Nap1l1, Ttc9, Rab11fip5, Fut2, Wfdc18, Dio2, Tuba1a, Col4a2, Krt23, Igkv12-41, Pecam1, S100a6, C1galt1, Angptl2, Sema4c, Clec4d, Crip2, Btc,
Pla2g2f, Fkbp10, Tcf21, Hk1, Stk38l, Vill, Muc6, Ltbp4, Mmp13, Phlda1, Cav1, Clu, Cgnl1, R3hdm4, Emcn, Tnfrsf11b, Ighv7-3, Sptssb, Slc2a1, Cav2, Sh3bgrl2, Pf4, Igf1, Lamc2, Ptpn14,
Sh3pxd2a, Itih6, Eng, Efemp2, Il1rl1, Mmp8, Slc38a4, Avil, Ptprs, Lrrk2, Runx1, Phlda3, Ccdc141, Arl4c, Spon2, Robo4, Igkc, Hid1, Lama5, Csgalnact1, Igha, Vip, Plxnb1, Jchain, Adam8,
Krt7, Sting1, Col1a2, Tubb6, Trem1, Gata2, Abcc1, Jph2, Rbms1, S100a16, Prl2c3, Ehd2, Igfbp4, Marcksl1, Ephb3, Alas2, Hgfac, P3h1, Gkn3, Igsf10, Grem2, Anxa5, Smox, Igfbp7, Eml1,
Kcnk1, Anxa1, Olfml2b, Mmp14, Fndc3b, Ajuba, Cldn2, Thbd, P2ry14, Cd9, Ggh, Dysf, Bpifb1, Trim35, Vtcn1, Apobec3, Mmp10, Fn1, Inhba, Gucy1b1, Myct1, Mpzl1, Tagln, Tmed9, Flt4,
Psapl1, Far1, Elk3, Dcn, Heg1, C77370, Trf, Lama1, Ly6d, Lgmn, Pdlim7, Scgb2b20, Pea15a, Hhip, Sdc1, Frzb, Tgfbr2, Hbb-bt, Cdr2l, Capn2, Atp11a, Ecscr, Ly6c1, Col18a1, Flna,
Lrg1, Hbb-bs, Kcne4, C1qb, Foxa1, Mif, Cfi, S100a14, Retnlg, Vangl1, Ckap4, Rgs5, Myof, Nek7, Basp1, Nes, Bgn, Mecom, Ccl21a, Cnn1, Zdhhc15, Dchs1, Galnt18, Sparcl1, Ugt8a

Down-regulated or lower (250):
Nat8f4, Slc7a8, Slc26a3, Depdc7, Ugt2b34, Chdh, Slc16a5, Slc23a1, Peli1, Lrrc8b, Lta4h, Dgat1, H2-T27, Mical2, Vav2, Atp1b1, Castor2, Mgat3, Tubal3, Slc3a1, Ppargc1a, H2-Q1, Slc25a37, Slc15a1, Slc43a2,
Erlin1, Nr1h3, Ehhadh, Mafb, H2-T3, Pepd, Slc3a2, Vipr1, 2010106E10Rik, Ace, B4galnt1, Xpr1, Nlrp6, Mro, Sec31a, Ugt2b35, Trpm4, Galm, Sfxn1, Ush1c, Rab17, Spata2, Slc6a19, Sult1b1, Zc3h12d,
Pmp22, Tmem236, Gnpda1, Chmp4c, Nherf4, Slc39a5, Entpd5, Myo7b, Anpep, Pdzk1, Fbp2, Btnl6, Bach1, Enpep, Abat, Fabp2, Slc16a10, Slc22a4, Aspa, Cyp4v3, Xpnpep1, Abcg8, Ttc7, Ppp2r5d, Mgam,
Prlr, Spink1, Usp12, Clrn3, Tbk1, Qng1, Ces2e, Nadsyn1, Hectd3, Mlxipl, Me2, L2hgdh, Sepsecs, Abcg5, Aldh9a1, Nags, Nr1d1, Acaa1a, Ap1ar, Slc25a15, Rb1, Naprt, Als2, Lypla1, Otc,
Rnf128, Trappc10, Dpep1, Podn, Nherf1, Cdc42se2, Tcn2, H2-T5, Sesn1, Coro7, Cndp2, Kcnk5, Phlpp2, Dpyd, Slc5a12, Ogdh, Gucy2c, Unc93a, Ifi35, Amn, Chpt1, Osbpl6, Suclg1, Myo1a, Igsf3,
Fmo4, Crip1, Cfb, Slc27a4, Gpat3, Atp1a1, Pls1, Pacsin2, Ggt1, Cldn15, Bco2, Snx25, Rab11fip3, Cracd, P2ry2, Lap3, Gk, Acsf3, Gna11, B4galt5, Lonp2, Exoc3l4, Vdr, Fam13b, Isoc1,
Mertk, Marchf6, Anks4b, Cyp4f13, Slc6a4, Dlg3, Slc36a1, Fam234a, Cobl, Ace2, Esrra, Hdhd3, Slc5a11, Sec24a, H2-Q2, Dpp4, Ccl25, Dlst, Got1, Mtmr4, Btnl7-ps, Epb41l3, Prkg2, Nek6, Cth,
Acad11, AU040320, Pcsk5, Sgpl1, Btnl1, Usp37, Abcd1, Cyp4f14, Ezr, Slc7a7, Crat, Slc10a5, Cds1, Tsku, Sox6, Sec14l2, Fbln1, Gpr160, Vil1, Bst1, Slc52a2, Hagh, Rigi, Maf, Ca13,
Hkdc1, Eci3, Dhrs11, Aldh16a1, Lipe, Dqx1, Tmem120a, Fmo5, Abcc2, Acy3, Slc7a15, Slc60a2-ps1, Cmbl, Slc46a3, Optn, Plekhg6, Tbc1d24, Soat2, Slc7a9, Prxl2b, Dll1, Acsl5, Aco1, Hnf4g, Dnpep,
Gng12, Mdh1, Mpp1, Ano6, Tmem86b, Cd302, Glod5, Grina, Fbxo25, Neurl3, Cndp1, Prkcz, Gucd1, Adap1, Zzef1, Plcb3, Adtrp, Smim24, H2-T7, Chchd7, Maoa, Unc93a2, Tango2, Ugcg, Clic5
